Gene list: BRD-K04092807
Species: Homo sapiens
Database: Harmonizome dataset LINCS L1000 CMAP Chemical Perturbation Consensus Signatures
Set type: small molecule perturbation
Association: gene-small molecule associations by differential expression of gene following small molecule perturbation
Measurement: gene expression by L1000 assay

Increased expression (277):
LRPAP1, GALE, PYCR1, NENF, DYNC1I1, EML3, CD8B, DRAP1, CTCF, SLC11A2, ACAN, TRIM17, UBE4A, RUVBL1, LGALS8, EYA1, TPM1, RGS13, SOD2, MEPE, GPRC5B, CNMD, FDFT1, PRRX2, STK32B,
HOXC10, LBR, FAT1, DTNB, ROM1, BARX1, COL2A1, SZT2, CRTAM, GIMAP5, NGF, PPIEL, POLR2B, RING1, IGHMBP2, CSNK2A2, NR3C1, KAZALD1, RAE1, WWP2, KIF25, PDE1B, ANP32B, NUDCD3, COL11A2,
ELN, GNL1, CD8A, KRT31, SDC4, GGTLC2, STK11, STK26, PRSS21, S100A3, INSL4, LGI2, TLE6, DLX5, SHTN1, RBM4, RABGGTA, BECN1, LY6G6D, CYRIB, BLCAP, NFIX, RPS18, BEGAIN, THNSL2,
DUSP4, HNRNPDL, RPL37A, KCTD17, LRP1, UBE2C, KLRD1, DAPK2, COL9A2, KLRC3, AGFG1, STAT4, PPIA, KLHL27, ICA1, ARHGAP1, SCRG1, SNF8, POU6F1, SLC16A4, MET, GPM6A, NEIL1, PRKCSH, CTF1,
ABCC2, CDR1, IFNG, ITK, MATN4, KLRK1, NKX3-1, KEAP1, HSP90B2P, ZMPSTE24, KCNMA1, CUL7, CHRD, ERMP1, DHRS1, ARHGEF12, PERP, BMP8B, PPIE, RPL23A, LCN1, BMP6, PDE1C, GPRC5D, EEF1AKMT3,
GJC2, CD68, ARHGAP45, PPT1, PTGIR, CT62, ADCY3, CUL9, LIMS2, SIX2, ARL4A, HOXC13, VAV1, KRT15, DLX6, AP1M2, GADD45A, FKBP6, ALDH3A2, KIF3B, CTSB, TNS2, GALNT11, GLB1L, RPL32,
SLC24A1, VPS26A, ZNF76, RPS25, TMC5, KRT33B, POM121L9P, ATP1B1, EXT2, PRF1, TSN, GATA1, BCL2L1, PLSCR2, KRT33A, MPP1, ALAS2, LALBA, H1-6, AGO1, PROP1, CALCOCO1, CD6, PSEN2, PGRMC2,
OTOR, RAG1, UBASH3A, GZMK, BMP1, TCL1B, OSGIN1, PARP3, TOMM34, THBS4, TRAT1, LMF1, LEF1, RXRB, COL4A5, DDB2, GABRB2, CSAD, TSPAN15, PLOD2, LDOC1, COL14A1, EPHX1, KLF3-AS1, DCLK1,
KERA, TNMD, GNAT3, PLCD1, EFS, MAGEA3, LOC155060, SPDEF, CCPG1, TPD52L1, SOAT2, C11orf68, CACFD1, RPL19, ARFGAP2, EEF1A1, SLC1A6, COL8A2, NCAM1, NIT1, ACSBG2, TUT1, CFL1, ZBTB22, ADARB1,
CHMP7, MCM3, ADGRG2, DKK1, HOXC5, TGFB3, TIMM22, GPD2, SLC49A3, ENTPD3, OXCT2, SCARA3, SCMH1, APOD, CHST3, SIL1, MUC1, TBL2, POP4, KLHL2, RPS13, LCN2, UGT8, NRIP2, CFB,
COL9A1, RPS14, TOM1, PSMB2, PCDHB13, SIRAL2, THRA, ZPBP, DMRT1, IL17B, DERL1, RPL41, PRAMEF12, SUN2, ITGBL1, LTF, DCAF8, CRISP2, MAGEF1, DHX9, TNFRSF9, STAMBP, FBRS, ACO1, LAMB3,
GSDME, PENK

Decreased expression (211):
VDAC1 SNRPF EPHB4 HELLS BRCA2 CHGA CYP19A1 CNTRL ANXA6 SIRT4 MBOAT7 SCAI HSD3B2 IL33R FUT7 ATP5PD VIP CANT1 TSPAN3 PTCD2 ZEB1 ENTREP2 PIGR BPTF TDP1
EPS15L1 EIF2B2 PTEN AKT3 LAPTM5 JAM2 FMO5 MUC2 CYP11B1 KIAA1549L CHGB EAF2 MSH6 LIMD1 ARK2N KCNK12 CD320 DDT TNFRSF11A KIAA0408 LOC202181 PTK2 NTSR2 HMHB1 NEUROD6
ATP6V1D THUMPD2 TOMM22 GPR15 PLA2G2F PNMA2 PLAT ZNF557 CNR2 ATOH1 ZCCHC2 LIPG PLA2G3 MRPS12 COX5B KCNJ14 CEP15 CDKL3 LCP1 AUNIP FKTN CNGB1 PTH2R CRHBP GPR50
CDC42EP4 IVL KRT2 DAD1 VAV2 RPL28 CD86 SPIB LGALS3BP HSPB1 JPT1 UQCRQ GOLGA5 PLA2G4C GRPEL1 CHP2 ZNF217 ABRAXAS2 IL36RN TPI1 ZNF345 KCNK13 MMP10 ZNF551 CYP11A1
MRPL36 MAS1 SSR4 ATP2B3 ARMC9 CYB5A MDH1 SMIM8 CEP295 MIEF1 TXNL4B AP3B2 IRF8 LGALS4 SLC15A3 CLEC1A GDPD2 IL1R2 GIPC2 KCNK3 CDT1 ELOVL2 ZNF85 SIVA1 PAX3
ADGRL2 MTUS2 H2BC3 CDK5R2 ZNF286A LAMTOR2 HLA-DRA TUBB6 SPINK4 GOLPH3L SLC18A1 RRAD VPS72 MRPS16 NDUFA7 MRPS7 RPS14P3 SPON1 IFI27 H2BC17 ISOC2 GPA33 RASGRP2 LIN37 RPL29
KLHL4 ISG20L2 USPL1 GCM1 LATS1 DICER1 ABCA12 CDC45 CLCA1 FLT1 CDHR2 SSX2IP FAM13B CTSE DSG1 PTCH1 HPSE2 DSC2 DPF3 SEZ6L2 CDX1 SFTPD OXA1L CLIC4 TRPC6
GM2A TRAF3IP3 SCAND1 KIF16B PAMR1 LYL1 SLC46A3 TUBA1A VAPB FUT8 SNX29P2 OGG1 SPINT3 SYK PKIA HAND2-AS1 DBF4B NRCAM ATP5MC2 OIP5 SLC24A3 FLT3 H2BC15 STX17 C1orf50
CSF1R CARD8 ZNF362 SPRY2 PXMP2 FEV RPL36 MMP28 PDE12 FOXL2 OCRL
